BA-68-FJ41_10uM
Homo sapiens, Harmonizome dataset NIBR DRUG-seq U2OS MoA Box Gene Expression Profiles

Dose=10uM, 8-(1H-indol-4-yl)-2,6-bis((3R)-3-methylmorpholin-4-yl)-7H-purine, FRAP1) Inhibitors;Mammalian Target of Rapamycin (mTOR targeting MTOR (Novartis, 60148794)

Link: https://pubchem.ncbi.nlm.nih.gov/compound/60148794
Set type: drug perturbation
Association: gene-drug perturbation associations by differential expression of gene following drug perturbation
Measurement: gene expression by RNA-seq

Increased expression (645):
MT2A, TIMP1, PRR9, DEFB103B, RPL19, MYCT1, CTSB, IL18, RPL3, EEF1D, GLRX, RACK1, SQSTM1, NPC2, VIM, CEBPB, EIF1, RPL7A, RPL37, AMTN, MT1E, ITM2C, ESM1, RSL24D1, DCDC2C,
RPL12, CCL3, EIF3D, CSTB, NOP53, GDF15, NBEAL1, RPL23, RPLP2, VGF, CD63, IMPDH2, S100A6, LCE1C, RPS2, RPL13A, UBA52, MMP3, RPL9, RPL10A, GSTO1, EIF3K, POLR1D, NNMT, RNASE7,
RPL28, RPS9, GRN, CASP4, EVA1A, RPL38, PFDN5, FTH1, RPL36, RPS11, TRIML2, SAT2, UBC, RPL32, RPL34, LAMA1, CD44, FAU, RPS27, PRDX5, DDIT3, RPL5, HHATL, NME1-NME2, RPS24,
RPL27A, ZNF581, RPL26, RPL41, RPL4, VAT1, ACD, RPL31, PDLIM4, SOD2, SPNS1, ZFP36L1, RPS13, SNRPD2, HMGA1, RPS4X, BEX2, TMBIM6, RPS21, SLC25A6, RPS19, TRIB1, SLC20A1, RPS8, PPP1R15A,
RPL14, CCL20, RPS12, C1orf50, TGM2, HEXA, SSR3, MRPL13, TPT1, UPP1, CDPF1, TM4SF1, TSTD1, KISS1, RPS18, SLC25A3, RPLP1, EIF3L, RPS27A, DMKN, RPL30, EIF3H, SLC25A5, EGR4, RPL35,
DMAC1, CATSPER1, SIGLEC15, YBX3, AMIGO2, LETMD1, CUTA, SCG5, PHC2, FTL, ATF4, TXNIP, MT1H, CD59, RPS15, EGFL7, RPL35A, BLVRB, ITGA2, RNASEH2A, EEF1B2, AVPI1, LCE1B, UROD, HRNR,
BCL2A1, PLEC, ANKRD1, PPP3CA, WBP2, UBXN1, RPL22, GPR137B, IL11, BEST1, IGFBP7, RPS7, MPG, KRT18, MYL12B, CAMK2N1, RPL6, RPS25, SPINK1, RPL8, LGALS3, SNX8, MAFF, VMP1, NATD1,
MXI1, CCL4L2, CCNB1IP1, SYPL1, GNPDA1, NOB1, EMP1, ARHGAP22, HMGA2, RPL29, PLK3, OPTN, NAT9, CREG1, DUSP2, CCL3L1, RPS6, MT1X, PLAUR, EIF3M, RPL15, CHI3L1, IL24, RPS3A, FBXO32,
LPXN, MCL1, BHLHE40, HMOX1, RGL2, DUSP12, RPL36AL, UBALD2, AKR1A1, HRK, BTN3A3, VSTM1, TBC1D10C, GCNA, RPS17, RPL11, AIG1, MYL12A, GALE, CCN2, TTC9B, DNMBP, SH2D5, RPS20, RPL36A-HNRNPH2,
PCBP2, ERGIC3, RPS5, RPS15A, MRPL15, HS1BP3, DPP7, DUSP3, STX3, HLA-B, ABHD14B, TMEM150A, SGK1, RNF181, UBE2Z, SLC25A37, NLE1, RELB, TM4SF19, FOSL1, GRHPR, COPRS, RPL17-C18orf32, COX7C, MYC,
DDTL, GADD45A, ETHE1, BAG1, RHOF, DHRS7, HLA-E, IMP4, SOX8, NEDD4L, SYF2, RPL7, DOK5, AREG, MAD1L1, GABARAPL1, RNASEK, DELE1, GOLT1A, NPM1, RND3, APEX1, ORAI3, CCL4, ISG20,
AADAC, CD300LB, CORO2B, ZNF593, SAA2, CTSD, EXOSC5, BLOC1S1, LRP10, AIMP2, PSMB7, SLC41A3, HNRNPA1, FAM86B2, OSER1, UNCX, CYTL1, LRRC75A, CD164, EEF1A1, PPP1R18, RPL37A, ACP7, BBC3, KLF6,
RPL27, HSD17B14, POLL, SMAGP, CTSF, EDEM1, ATP5F1C, COX6B1, C19orf33, SSR4, CYSTM1, EPHA2, IGF2R, BEX4, IFFO1, GNPTG, GREB1, ROBO4, ATP5MC2, RPS16, RPP25L, TAFA5, ANTXR2, SFTPA2, IER2,
COMMD6, OCIAD2, ASB1, ETV4, ZNF853, RPS28, YIPF3, RPL18A, RPS23, ARHGEF28, DUSP5, LGALS8, KRTAP3-2, ATP6V0E1, CREBRF, REEP5, IER5L, COX5A, MGST3, ERCC1, KDSR, ITGA3, STK32C, PLEKHO1, MYH16,
NOA1, ZNF554, NID1, SHC1, LGALS7B, RPS3, NPC1, ZNF622, CYP1A1, PDE4DIP, PSMD4, ANKRD10, TBX3, IRF2BP2, RPL22L1, KANK3, SPRY2, ATP6V0B, HSPA6, NR4A2, RNF114, HSP90AB1, ADGRL4, PLPP5, SYTL3,
SERTAD1, CSNK2B, NECTIN4, FN1, SLC2A3, LRPPRC, RPS10, JMY, LTA4H, CHMP2A, EIF3F, LIN37, ABTB1, WASHC2A, KLHL24, KIFC3, MRPL32, CD22, TRAPPC6A, ATP6V1F, SPOCD1, NACA, SLC6A15, GATAD1, TPST1,
TOLLIP, TRIB3, MRPL10, SERINC3, FOS, COMTD1, ZNF114, EIF4B, NDRG1, CTSA, CSKMT, TMBIM1, ARMC10, RPS29, NOL7, PCID2, EIF3C, RBCK1, SERPINE1, POLD4, GRINA, WDR13, KRT17, TP53I3, COQ8A,
EPAS1, ASGR1, SERPINB8, WASHC2C, BTG1, MIMS2, MGLL, SLC39A13, GABARAP, SDCBP, TNFAIP3, EGFR, CAMLG, M6PR, ACTA2, EGR1, MYL6B, PLEKHM1, CSTA, VAC14, TIMM9, GPNMB, G0S2, EDN1, RAC2,
TOX4, PCF11, METTL23, CCNDBP1, NABP1, CIRBP, COX4I1, NR4A1, CST7, RPLP0, TMSB10, VGLL3, POLR3D, CACNA2D4, ATIC, FGF5, PSG4, EMC3, MRPS30, ABL2, FMC1-LUC7L2, RNF169, YIPF4, NIPAL3, CES2,
SETDB1, ZNF655, NUDT21, LAMB3, ARHGAP27, PABPC3, SPATA12, TMEM14C, MIMS1, SPRYD7, MRNIP, YPEL3, DLL3, GULP1, NFKB2, RASGRF1, RFTN1, RPS26, ALOXE3, PSMB4, CTTN, PRKAB2, KLHL21, MAPKAPK3, QTRT1,
TMEM258, ING4, LTBR, AP5Z1, ANKH, CDK7, TRPV2, TRPT1, ZNF90, SLC30A3, ZC3H12A, TMEM101, TOM1, NDFIP2, AFF1, CBARP, ITGB5, PTPMT1, AMDHD2, ZFAND2A, GHDC, TAF4B, PHLDA2, VEGFB, UNC13A,
C11orf68, BOLA2B, PQBP1, SCARB2, PIM3, APH1A, FRMD6, CLTA, DNASE1L1, ABHD14A-ACY1, COQ6, EIF3E, CSAG3, MCEMP1, NUPR1, KLHL26, DGKI, PABPC1, TGFB1I1, MCTP1, RBMS2, CORO1C, PMEPA1, ZNRD2, REPS2,
ZDHHC9, CERS6, ACTN2, PRCD, NPDC1, ESRRA, KRT34, CERS1, LAPTM5, AUP1, ADSL, PMPCB, HDAC5, RPL23A, ST7L, NSG1, SLAMF7, ANKRD6, LIF, ANTXR1, PSMG4, ZNF280D, HLA-A, NOP10, GPX4,
MUC12, MFSD2B, BCAR3, PPFIBP1, BCL2L1, TMC6, OSBP2, DSEL, PI4K2A, APLP2, TSLP, GAA, DNPH1, TRAPPC2L, ENTPD5, CD55, NACA2, WDR45, RAB32, RPP21, ATRAID, COLEC11, FST, NAB2, DAZAP2,
SLC75A1, INO80B, NKAPD1, GPRC5C, WDR19, TOMM20, TRMT112, ZRSR2, GAB2, OXA1L, SMIM29, ARHGAP23, TNFRSF12A, LETM2, VPS28, APP, HDAC9, TRIP4, TNFRSF10B, HBP1, KCTD11, NBR1, SMIM26, MAP1LC3B2, GMFG,
AEBP1, ERICH1, CLCN7, SERAC1, PIK3C3, FKBP15, RNF227, CA5B, RPL39, CFAP36, ASPHD1, LRRC8A, SMIM1, ZNF524, PKD1L2, PEX39, ERLIN2, RPAIN, FRMD4A, GMNN

Decreased expression (852):
MYBL2, KRT80, PDLIM1, TMSB4X, RRM2, BIRC5, MELK, DTYMK, JPT1, HSPB1, EDN2, MAGED1, CPA4, CENPM, DHRS2, STMN1, TK1, HAPLN1, CRYAB, COL1A1, MCM3, MYL6, THY1, GSTM4, DNAJC9,
TUBA1B, TUBB, COTL1, CYB5A, TUBB4B, POLR3K, TPI1, KRT75, PGP, TACC3, TUBG1, PLCXD1, DDIT4, CDKN3, DNMT1, PFDN1, PRDX1, UBE2C, NREP, PHGDH, CSE1L, CCNE1, TPM1, MTHFD2, AURKA,
CLPTM1L, KRT81, E2F1, S100A4, PLK2, CLU, CDC6, AP1M2, CDCA3, TFDP1, SDF2L1, MAP7D1, PGK1, POP7, TCF19, GPT2, KIF20A, DPYSL3, CCDC80, GLS2, TRIM58, HNRNPAB, CDCA5, CRABP2, CCT7,
TEDC2, SRSF2, POLA2, SPARC, KDM1A, KRT10, FEN1, SDC1, RANBP1, CCDC85C, ACKR3, HDGF, REXO2, CDC20, SUMO2, CXCL14, KIF23, CCDC167, MPZL1, XRCC6, HRCT1, XPO1, SERPINH1, SNRNP25, FANCA,
ITGAE, BMP4, UQCRQ, VPS72, TMEM37, PLEKHG3, KIF2C, HNRNPD, BUB1B, NES, NDUFS6, COL16A1, RAB7B, MPP2, HJURP, MAP1B, CDCA8, CKAP4, PARP2, CNPY4, SIVA1, IGFBP5, PDZD2, ARL3, GINS2,
KCNJ3, KIF18B, CENPA, CDCA2, LMCD1, WNT11, CUEDC1, HNRNPA2B1, FSCN1, ILF2, C1QTNF2, CLSPN, PIF1, TMSB15B, CYCS, GLIPR2, HAUS8, NDUFAF8, DAG1, PKMYT1, ADGRG1, AP2S1, LDHA, MOB3B, ENO1,
KIF4A, FOXM1, ARHGEF39, CNN3, CDC45, PSMG3, TUBA3C, WFS1, NUCKS1, TRIM16, USP5, ESCO2, TMEM106C, LMNB2, ALDH3A2, AURKB, MRPL14, PLAC8, POLR2J, LOXL1, ARF3, AP2M1, CCNB2, RIPOR2, CDC42EP3,
DNAJC8, ATP5MC1, MICOS10, CENPF, POLR2L, FKBP9, NSD2, YWHAQ, ACOT7, MKI67, POLR2E, MTHFD1, ANAPC15, PXMP2, PSAT1, DEF8, NFIB, MCM5, CNOT9, SACK1D, RAD54L, AKR1B1, HMGB1, MCM7, SNRPB,
ZWINT, GPC1, UBE2J2, OLFML3, UBE2L3, TAF6, MRPS34, CHAC1, AUNIP, CA12, AKIP1, LOC112694756, MCM6, TSEN15, BABAM2, CENPX, CBX2, ATOX1, ELAVL1, SEPHS1, SDC2, PCBP4, FOXO6, P4HA2, APLP1,
USP39, RAP2B, ANAPC5, TPX2, GNB1, TOP2A, TMEM14A, DYNLL2, DNAJA1, HMGB3, TIMP3, EDARADD, PSMC3, ATP5PF, MTCH1, VCP, FOXS1, UQCC2, LOXL4, ZCCHC24, DSN1, LSM7, LRR1, SMARCA4, E2F2,
NUDC, RECQL4, CSDC2, GPX8, C1orf198, FHOD1, SHB, RBP1, KIF11, SCARA3, TBCD, CAVIN1, NUP62, PKM, GINS1, CHAF1A, UQCR10, RRP36, NPPB, NCAPH2, ZCCHC17, C4orf46, PSPH, RUVBL1, MARCKSL1,
SKA2, MN1, CRELD2, NTHL1, ZXDB, TYMS, HACD3, NEURL1B, CDC25A, TAF11, GLO1, CNN1, IRS1, MINDY4, GLI2, AHSA1, SMARCD1, TNNT2, NAA38, SUV39H1, POLR1B, SKA3, STRA6, HSPA1A, GLRX5,
PACSIN2, OIP5, LCTL, MAB21L4, FLOT1, ARSI, HSPBP1, ECHS1, FANCC, ANP32A, RANGAP1, IFT22, ASPHD2, LMNB1, CCL26, SNRPG, PSMD3, ARID1A, ASF1B, POC1A, PCLO, RAB8A, KANK1, RBM14-RBM4, PACSIN3,
ANLN, RTCB, MCM4, TRA2B, SLC25A10, UBL4A, SLC1A4, PSMC3IP, JDP2, CNOT1, FZD2, SAFB, KIF20B, FSTL1, CYB5B, CCNA2, ADGRB2, PSRC1, YWHAH, NXT1, PSMB5, SHCBP1, FBXO2, HMGB2, CDC123,
TGM1, TIMM8B, PPP4C, FOLR2, WDR4, KIF22, FKBP4, LRRC20, INPP5J, SMARCB1, TTF2, CBX5, LMNA, TGFB2, NCAPD3, RAD51, TFRC, TMEM200C, KIF3C, TICRR, TEF, TMPO, RARRES2, MTOR, POLD3,
CDKN2D, NAP1L4, TRIM6-TRIM34, TXNL4A, PDIA6, RGS9BP, SAMD11, NPLOC4, STARD8, DNM1, MICALL2, UHRF1, ANXA11, MYL9, UBAC1, HMX2, COPS6, PTOV1, EEF1A2, PGRMC2, CDKN2C, LRIG1, C11orf24, GINS4, CENPW,
POTEF, RPS6KA1, NUDT15, ERH, CEP55, IGSF9, KNSTRN, KTN1, C12orf75, SCD, CCDC3, ANKRD52, UBE2F, ANAPC11, PRC1, AFG3L2, EXOSC2, GMPPB, NDUFB10, MEA1, TIMELESS, BLM, RAB26, ATAD2, FTSJ3,
RASSF4, NDUFA9, HNRNPA0, BCAR1, COL8A1, PTMA, LSM4, MYL2, AK1, MXD3, CALM2, NT5DC2, CLDN4, LUC7L, LAMA5, DAXX, C1orf53, ICMT, CBX1, KPNB1, MRFAP1, SMC4, CALM1, DIAPH3, PSME3,
FADD, S100A3, ABHD12, MED16, EIF4EBP1, ATF7IP, HSPA5, CREB3L1, LPCAT4, TPGS2, PGAM4, FXYD6-FXYD2, RASSF7, RNF187, CS, LINC02762, CALR, COPS9, SRSF3, VOPP1, CALM3, MAPRE1, ALDH1B1, SRMS, THOC6,
BAZ1B, ATP1B1, TROAP, UNG, HYLS1, POLD1, UCP2, IMPDH1, TCF15, SH3RF3, NEDD8, SLC6A9, SAC3D1, SYNPO, EMC8, PRR5L, POLR1A, PRPF19, COX8A, KHK, POLR2F, SLBP, SEC61B, RNASE3, ORC6,
MICALL1, DEPDC1B, CKB, BCL2L12, OAZ1, NDN, TCF7L1, CDC25C, SCHIP1, KANK2, IER3IP1, AAGAB, SERTAD4, ANXA6, CDK5R1, NCAM1, DLGAP5, CEBPG, IMPA2, SLC12A7, SAE1, CCNB1, CAPZB, BMP5, ZNF467,
KDELR3, ROGDI, GOT2, CENPO, ZNF749, TMEM109, EIF5AL1, PITX2, SPAG5, MAGEA3, DYNLT1, RUSC1, FADS2, FN3KRP, MRPL20, SLC1A5, TCOF1, CKLF, MRM2, HR, ZKSCAN2, FANCD2, EIF3B, ACOD1, VPS45,
DDX3X, LRRN1, GTSE1, TOMM5, DMAC2, RBM10, STARD5, PNKD, CNDP2, PYCR1, KIF5B, PCDHB5, GP6, CLIC3, WDR76, CTXN1, KRT14, ACTN4, DCTN2, SLC25A15, SUPT16H, USP1, BUD31, EIF4E2, NECTIN2,
RFC5, TRIM28, MYH10, DUSP8, SDHAF2, NEFL, SH3D19, IQCE, UGP2, NEK7, TIMM23, TGFBI, SMAD6, NUAK1, ARHGAP35, NUSAP1, RNPS1, DTL, MRPL41, AMPH, REEP4, KATNAL1, CCND1, UBE2V2, ADAMTS15,
SREBF1, GTF3C5, GSN, PSMD8, EIF4G2, MCRS1, SNRPC, EIF2S2, MPHOSPH9, BARD1, PPM1G, HMBS, NXN, CHST6, HSH2D, STARD7, GOPC, ATP5MF, PDE7A, POLD2, HSD17B10, PMF1-BGLAP, EPHB3, HNRNPC, CALU,
LSM3, ESPL1, PTTG1, ILF3, ITPKA, MAP4K2, TMED9, ABLIM1, TIAM2, CCDC74B, PCLAF, TUFT1, NMT2, EIF2S1, CDK1, ID1, SLC7A11, BCAT1, PRTFDC1, POP5, MMP24, SSRP1, NR2F6, PFN2, CKS1B,
DNAJB1, HERC2, MCM10, PRDX2, GNAI2, PRMT2IP, RAD51C, CDK11A, MTFR2, NDUFS8, PHF19, MYCBP, TUBGCP3, TRIP13, CHTF18, BOLA3, ACTL6A, ROMO1, NME4, ALPP, TIMM22, TCF7L2, KRT16, RAD21, PPDPF,
HSP90AA1, CASK, EXTL3, JPT2, CMSS1, MGME1, CHEK2, RBM23, SKA1, PPME1, ZNF503, RTF2, GTPBP3, SRP14, MESD, NDUFB2, C1orf122, TARDBP, CCDC34, SNF8, NRAS, NDUFS2, TIGAR, UBE2T, MMP23B,
TNNI3, LGI2, GAS2L1, PEF1, PRICKLE1, CCDC102A, PIMREG, RHOA, SV2A, YWHAE, SHMT1, PALM3, NACC1, GPR137C, NF2, TMCC2, SPECC1L, UBE2K, PAF1, WDR62, LRRC59, APOLD1, MAP3K20, BABAM1, MPRIP,
NPPC, ECH1, SRRT, CISD3, PPP4R1, SLC29A4, P3H4, KPNA2, TMPRSS3, PCMT1, L1CAM, PLK1, LSM10, SMAD3, B4GAT1, ADRA1B, MOV10, YKT6, GPR162, USP13, S100PBP, ANAPC7, PRKD1, ALOX5, SLC22A23,
NOL12, HSD17B4, KIF3B, TMEM138, GDE1, CRIP2, JTB, PBK, PSMD11, GNAS, PRELID1, EXOSC6, DPP3, KIFC1, STK11, KREMEN2, REV1, PLOD1, SF1, SLC44A2, GEMIN7, MRPL30, VPS16, ZNHIT1, MRPS7,
PIK3C2B, TEDC1, SH3BP4, ALDH3B1, PLCB3, EDC4, TMPRSS4, WNT9A, CHAC2, CENPL, UNKL, LMO4, SNX4, TUBA1A, CARD10, RAN, SYTL2, YBX2, ALDH7A1, DDX1, PMPCA, COQ9, SAP130, CAMK2G, BMP1,
RACGAP1, ANKRD11, HIRIP3, GPN1, SLC19A1, DHX15, PIK3R3, TOGARAM2, CTPS1, NOLC1, PHLDB2, MARK3, PSMD2, DNAAF5, ZNF511, TUBB6, USP24, NUP160, SS18, ERCC6L, TPST2, RBFOX2, EIF4A3, MPHOSPH6, DDX41,
MLEC, STIP1, FGF21, ATG5, INTS7, NEBL, TENT5B, CCND3, PPM1D, MAPKAP1, DONSON, MAGEA11, ARHGEF40, SMIM12, HADHA, STMP1, ACBD6, ADI1, RNASE12, SRSF9, RBBP7, QDPR, PIKFYVE, CCM2, WDR18,
TASOR, PDK3
